LJP009 PC3 24H-MLN-8054-0.12
Homo sapiens, Enrichr library LINCS L1000 Chem Pert

Set type: genes differentially expressed after treatment with a drug or compound
Resource: https://clue.io/

Up-regulated or higher (34):
H2BC12 PROM1 APBB2 ADAM12 UGCG CCNB2 EIF5A VDAC1 MT1M STAR NLRP2 EPCAM TNFAIP3 PCSK1 CDH1 PSPH PBX3 SERPINA5 SERPINA3 VAMP8 RNASET2 NNMT PDP1 APOBEC3B MAGEA6
DPYSL2 LAT2 DLK1 CYBA CCT2 MAGEA3 LMO2 STEAP3 TEX10

Down-regulated or lower (40):
- IFI27 (interferon alpha inducible protein 27)
- LGALS4 (galectin 4)
- F5 (coagulation factor V)
- COXFA4L2 (cytochrome c oxidase hypoxia associated subunit FA4L2)
- HSPA6 (heat shock protein family A (Hsp70) member 6)
- PGAM1 (phosphoglycerate mutase 1)
- KRT5 (keratin 5)
- FRMD4B (FERM domain containing 4B)
- CCDC85B (coiled-coil domain containing 85B)
- SERPINB5 (serpin family B member 5)
- COL3A1 (collagen type III alpha 1 chain)
- RGS2 (regulator of G protein signaling 2)
- PPBP (pro-platelet basic protein)
- CD24 (CD24 molecule)
- PLS1 (plastin 1)
- ALDOB (aldolase, fructose-bisphosphate B)
- CPA3 (carboxypeptidase A3)
- SELENOP (selenoprotein P)
- PFKP (phosphofructokinase, platelet)
- LAPTM4B (lysosomal protein transmembrane 4 beta)
- BST2 (bone marrow stromal cell antigen 2)
- SFN (stratifin)
- S100A2 (S100 calcium binding protein A2)
- SULT1C2 (sulfotransferase family 1C member 2)
- CALML3 (calmodulin like 3)
- TM4SF1 (transmembrane 4 L six family member 1)
- IFITM1 (interferon induced transmembrane protein 1)
- MBNL2 (muscleblind like splicing regulator 2)
- MMP12 (matrix metallopeptidase 12)
- AKR1B10 (aldo-keto reductase family 1 member B10)
- CCL18 (C-C motif chemokine ligand 18)
- GSTT1 (glutathione S-transferase theta 1)
- GJA1 (gap junction protein alpha 1)
- AKR1C3 (aldo-keto reductase family 1 member C3)
- HPGD (15-hydroxyprostaglandin dehydrogenase)
- ENO2 (enolase 2)
- AGR2 (anterior gradient 2, protein disulphide isomerase family member)
- NDRG1 (N-myc downstream regulated 1)
- CCNE2 (cyclin E2)
- GBP2 (guanylate binding protein 2)
